GSE193282_3_v_1_cd44_mouse
Mus musculus (genes given as human orthologs), Harmonizome dataset RummaGEO Gene Perturbation Signatures

kidney wt uiri strain c57bl/6 (control cd44 ko) disease model surgery vs kidney î² catenin / uuo strain c57bl/6 bcat ko disease model surgery (RummaGEO, )

Study: GSE193282
Link: https://rummageo.com/term-search?q=GSE193282
Set type: gene perturbation
Association: gene-gene perturbation associations by differential expression of genes across RNA-seq samples from NCBI GEO
Measurement: gene expression by RNA-seq

Increased expression (1147):
A1CF, A4GNT, AADAC, AADAT, AASS, ABAT, ABCA5, ABCB1, ABCC2, ABCD3, ABCG2, ABHD14B, ABHD17B, ABHD17C, ABHD3, ABHD4, ABRAXAS2, ABTB2, ACAD10, ACAD11, ACBD5, ACE, ACE2, ACO1, ACOT12,
ACOX1, ACOX2, ACOX3, ACSL1, ACSM5, ACSS2, ADAMTS1, ADCY9, ADD3, ADGRA3, ADHFE1, ADK, ADM2, ADTRP, AFMID, AGFG2, AGL, AGO1, AGPS, AGT, AGXT2, AHCY, AHCYL1, AHCYL2, AIG1,
AK3, AKAP1, AKR1D1, ALDH6A1, ALDH8A1, ALDH9A1, ALDOB, ALKBH5, AMACR, AMFR, ANK3, ANKIB1, ANKRD13C, ANKRD28, ANKRD33B, ANO10, AOAH, AP5B1, APOA4, APOB, AQP11, AQP7, AREG, ARFGEF2, ARHGAP10,
ARHGAP17, ARHGAP21, ARHGAP24, ARHGAP26, ARHGAP27, ARHGAP32, ARHGAP42, ARHGEF12, ARHGEF3, ARHGEF5, ARL5A, ARMC1, ARNT, ARNT2, ARSB, ARSG, AS3MT, ASAH2, ASB17, ASB9, ASPA, ASPH, ATF2, ATG13, ATG2A,
ATG4C, ATG9A, ATOSA, ATP11B, ATP13A3, ATP6V1B2, ATRNL1, ATXN10, ATXN2, AZGP1, B3GAT2, B4GALNT3, BAIAP2L1, BBS9, BCAN, BCAS3, BCL2L13, BCO2, BDH2, BEND7, BFSP2, BHMT, BHMT2, BID, BKGD,
BLTP2, BLTP3B, BMP2K, BNIP3, BNIP3L, BORCS7, BPHL, BPNT1, BRAP, BRD4, BRIP1, BRPF3, BSDC1, BSPRY, BTD, BTRC, C2orf42, C6orf62, C7orf57, C8A, C9orf152, CA14, CA5B, CA9, CACHD1,
CALCOCO1, CALY, CAMK2D, CAND1, CASTOR2, CBS, CC2D2A, CCDC18, CCKAR, CCNI, CCNK, CCNY, CCPG1, CCSER2, CCT6B, CD164, CD302, CD36, CDC27, CDC42BPA, CDC50A, CDCP1, CDHR2, CDIP1, CDKL2,
CDKL4, CECR2, CEP104, CEP164, CERS2, CERT1, CFAP20, CFAP65, CFL2, CFLAR, CGNL1, CHDH, CHMP1B, CHP1, CHPT1, CHUK, CIPC, CITED2, CLCN3, CLCN6, CLIC5, CLIP4, CLPX, CLTRN, CMTM4,
CMTM6, CNDP1, CNNM3, COA5, COBLL1, COG2, COG7, COPA, COQ8A, CPEB1, CPEB4, CPLX2, CPPED1, CPT1A, CRBN, CREBL2, CRLS1, CROT, CRYZ, CSAD, CSGALNACT1, CTBS, CTDSPL, CTH, CTPS2,
CTR9, CUBN, CUL3, CYP17A1, CYP2E1, CYP4B1, DAAM1, DAB2, DAZAP2, DBT, DCAF8, DCST1, DCUN1D4, DDAH1, DDB1, DDC, DDI2, DDX24, DDX3X, DDX52, DEGS1, DENND1A, DENND3, DENND4A, DEPDC1B,
DEPTOR, DGAT2, DGKD, DGKH, DHDH, DHFR, DHTKD1, DHX32, DHX40, DIO1, DIP2C, DIPK1A, DIS3L2, DLGAP3, DMGDH, DNAJB12, DNAJC12, DNAJC6, DNASE1, DOCK9, DPEP1, DPP4, DPYD, DRAM2, DUSP16,
DUSP18, DYNC1LI1, DYNLT2, DYRK1B, DYRK2, ECD, ECE1, ECHDC3, ECI2, EFCAB7, EHHADH, EIF2AK1, EIF2AK3, EIF2S3, EIF4B, EIF5, ELF1, ELL2, ELMO3, ELOVL2, ENPEP, ENPP3, ENPP6, EPB41, EPB41L3,
EPB41L5, EPB42, EPGN, EPHX2, EPOP, EPS15, ERBB3, ERICH3, ERLIN2, ESS2, ETFDH, ETNK2, ETNPPL, ETS2, ETV1, EVI5, EXOC6, EXOC7, EZR, F13B, FAABTP, FADS2, FAH, FAM107A, FAM120A,
FAM13A, FAM168A, FAM193A, FAM53C, FAM76A, FAM8A1, FAM91A1, FBP1, FBXL4, FBXO10, FBXO36, FBXO8, FBXW11, FECH, FEV, FGF1, FGFRL1, FHL1, FITM2, FLRT1, FLT4, FLVCR2, FMN2, FMO2, FMO4,
FMO5, FNIP2, FOCAD, FOLR1, FOXO1, FRRS1, FTO, FUT8, FUT9, FYB2, G6PC1, GAB1, GABARAPL1, GABRA4, GAK, GALC, GALM, GALNS, GALNT1, GALNT11, GALNT14, GALNT3, GANC, GARS1, GAS2,
GCC2, GCK, GCLM, GCNT1, GCSH, GDE1, GDI2, GHRL, GLB1, GLB1L, GLCE, GLIS1, GLUD1, GLYR1, GMFB, GNA13, GNAI1, GNG12, GNL3L, GNS, GOLM2, GOLPH3, GPAM, GPATCH2L, GPBP1L1,
GPC4, GPD2, GPHN, GPM6A, GPR135, GPR137B, GPR19, GPT2, GPX3, GREB1L, GRPEL2, GRSF1, GSPT1, GSTZ1, GTF3C1, GTF3C3, GUCD1, GYS2, HABP4, HACL1, HAO2, HAUS2, HDAC6, HEATR5B, HECA,
HECTD2, HECTD3, HEMK2, HERC3, HERPUD2, HGD, HIBADH, HIC2, HLF, HMGCS2, HMX3, HNF4A, HNF4G, HPD, HPS5, HSD17B11, HSD17B12, HSD17B4, HSPB6, HTRA1, HUNK, HUS1, HYCC2, HYKK, IARS2,
IBTK, IDH1, IDO2, IFT88, IGF1R, IGF2R, IGFALS, IMMT, INPP5B, INPP5F, INSIG2, IPMK, IPO9, IRF4, IRF6, IRX3, ISCA1, ITFG1, ITGB8, ITIH5, ITPKC, ITPR1, IVD, IYD, JMY,
JUN, KANSL3, KAT2B, KAT7, KCNC3, KCNJ15, KCNJ16, KDM4A, KDSR, KIAA0319L, KIAA1191, KIAA1549, KIAA1671, KIF16B, KIF21A, KIZ, KLF1, KLF6, KLHL32, KLHL5, KMO, KPNA6, KRABD3, KRT16, KRT222,
KYAT3, KYNU, L2HGDH, LACTB2, LAMC3, LAMP1, LAMP2, LCLAT1, LCMT2, LDLRAD1, LDLRAD3, LEMD3, LGR4, LIN54, LMBR1, LMBRD1, LMBRD2, LMO7, LMTK2, LNX2, LONRF3, LPIN1, LRAT, LRBA, LRIG1,
LRP2, LRP4, LRP6, LRPPRC, LRRC19, LRRC28, LRRC40, LRRC8B, LRRC8D, LRRIQ3, LYPD5, LYPLA1, LYPLAL1, MACROD2, MAFK, MAN1A1, MANSC4, MAP10, MAP2K4, MAP3K13, MAP3K15, MAP3K5, MAP7, MAPK1, MAPK14,
MAPK4, MAPK6, MAPK9, MAPKAP1, MARCHF6, MARCHF8, MAT2A, MB21D2, MBD2, MBLAC2, MCCC2, MCMBP, MCU, MCUR1, MDM2, ME1, MED14, MEF2D, MEP1A, MEP1B, METTL27, MFN1, MFSD1, MGAM, MGAT3,
MGAT5, MGRN1, MIA2, MIA3, MIEF1, MIGA1, MIMS2, MIP, MKRN2, MLH3, MLXIPL, MMACHC, MMUT, MOB1B, MOB3B, MPP1, MPPED2, MPV17L, MRPS30, MSH3, MSI2, MTFR1, MTMR10, MTMR11, MTMR12,
MTMR2, MTMR3, MTMR6, MTOR, MTTP, MTUS1, MUC2, MVB12B, MXI1, MYO5B, MYO6, MYOM3, N4BP1, NACC2, NADK2, NARS2, NBR1, NCEH1, NCOA7, NCOR1, NCSTN, NDEL1, NDFIP1, NDFIP2, NDRG1,
NECAP1, NECTIN1, NET1, NFIA, NGEF, NGLY1, NLRP6, NMRK1, NNT, NODAL, NOTUM, NOX4, NPAS2, NPEPPS, NPHP3, NPLOC4, NRBF2, NSF, NSMCE2, NSUN3, NSUN4, NT5DC1, NUDT12, NUDT6, NUMB,
NUS1, NXPH4, NXT2, OCLN, OGDH, OGFOD1, OPA1, OPLAH, ORAI1, OSBPL10, OSBPL1A, OSBPL3, OSBPL6, OSBPL8, OSBPL9, OSGEPL1, OVOL1, OXA1L, OXSM, OXSR1, P3H2, PABPC1, PAFAH2, PAH, PAK1,
PANK1, PAPPA, PAPSS2, PAQR9, PARP4, PATJ, PC, PCBP2, PCBP3, PCCA, PCDH17, PCK1, PCNX1, PCSK5, PCYOX1, PDCD6IP, PDE8A, PDE9A, PDGFC, PDK2, PDK4, PDP2, PDZD2, PEDS1, PELI2,
PERP, PGAP6, PGLYRP2, PHACTR4, PHC1, PHKA2, PHKB, PHLPP1, PHYHIPL, PI4K2B, PI4KA, PIGL, PIK3CB, PIK3R4, PIP5K1A, PITPNC1, PKD2, PKP4, PLAA, PLD1, PLEKHA3, PLEKHA6, PLEKHA7, PLEKHA8, PLEKHB1,
PLEKHB2, PLEKHF2, PLG, PLIN4, PLIN5, PLPBP, PLPP6, PLS1, PLVAP, PM20D1, PMPCA, PNPLA2, PNPLA8, PNRC1, PPFIBP1, PPFIBP2, PPIP5K1, PPM1A, PPP1R15B, PPP2R3A, PPT2, PRDM4, PREPL, PRKAA2, PRKAB1,
PRKCE, PRLR, PROB1, PRODH, PRORP, PRPF8, PRR5, PRRG4, PRSS8, PRUNE1, PRXL2A, PRXL2C, PSAT1, PSKH1, PSME4, PTER, PTPDC1, PTPN3, PTPRK, PTTG1IP, PUS10, PXMP2, PXMP4, PYROXD1, PYROXD2,
QPRT, QRICH1, RAB11B, RAB11FIP3, RAB12, RAB14, RAB1A, RAB2B, RAB3GAP1, RAB4A, RABEP1, RABGAP1L, RAG2, RALGAPA2, RALGPS2, RAP1B, RASA2, RASSF3, RBL2, RBM34, RBM47, RBPMS2, RCOR3, RDH16, RDX,
REN, REPS2, RETREG1, REXO1, RFFL, RFK, RFT1, RFX5, RGL1, RHBDD1, RHBDD2, RHOBTB1, RHOQ, RHOT1, RIDA, RNF11, RNF123, RNF13, RNF185, RNF2, RPH3AL, RPRD1B, RPRD2, RPS27A, RRAGC,
RREB1, RTF1, RTN3, RUFY3, RXRA, SALL1, SAMD4B, SAMD8, SAP130, SAR1B, SAXO4, SBF1, SCAF11, SCAF4, SCAF8, SCGB1C1, SCPEP1, SEC14L3, SEC24A, SECISBP2L, SEL1L3, SELENOO, SELENOP, SELENOT, SEMA4G,
SEMA6A, SEPHS2, SERINC5, SERPINA7, SERPINE3, SERPINF2, SERTAD2, SETDB2, SFXN1, SFXN2, SGMS1, SGPP1, SGPP2, SGTB, SH3D19, SIDT2, SIK3, SIRT2, SLC13A1, SLC13A4, SLC16A10, SLC16A12, SLC16A9, SLC17A1, SLC17A3,
SLC17A5, SLC18A1, SLC19A1, SLC19A3, SLC1A1, SLC1A2, SLC1A4, SLC20A1, SLC22A13, SLC22A15, SLC22A4, SLC22A5, SLC23A2, SLC25A13, SLC25A15, SLC25A16, SLC25A23, SLC25A30, SLC25A44, SLC25A46, SLC25A51, SLC27A2, SLC28A1, SLC29A3, SLC30A1,
SLC30A2, SLC30A4, SLC30A9, SLC31A1, SLC35A3, SLC35B3, SLC35D1, SLC35D2, SLC35E3, SLC35F2, SLC35F3, SLC39A9, SLC3A1, SLC41A1, SLC41A2, SLC45A3, SLC46A3, SLC49A4, SLC4A4, SLC5A1, SLC5A11, SLC5A8, SLC5A9, SLC67A1, SLC67A2,
SLC6A13, SLC6A15, SLC6A19, SLC6A20, SLC6A4, SLC6A6, SLC6A8, SLC6A9, SLC7A7, SLC7A9, SLC8A3, SLC9A3, SLC9A6, SLC9D1, SLCO4C1, SLMAP, SMAD9, SMAP1, SMG6, SMPD2, SMURF2, SNAP29, SNRNP200, SNX13, SNX18,
SNX19, SNX25, SNX27, SNX6, SOCS2, SOD3, SORD, SOS1, SPATA6, SPNS1, SPRED2, SPRYD7, SPTBN5, SPTLC2, SPTLC3, SRD5A3, SRR, SRRM1, ST6GALNAC2, ST8SIA1, ST8SIA6, STAM, STAM2, STAT5A, STAT5B,
STAU1, STRADB, STT3B, STX3, SUCLG2, SUCO, SUGCT, SYDE2, SYNDIG1L, SYNE4, SYPL1, SYT14, TAB2, TADA2B, TANC2, TANGO6, TAPT1, TAX1BP1, TBCEL, TC2N, TCEA3, TCF24, TCF25, TCHH, TCN2,
TENT4B, TFDP2, TGFBR3, TGIF1, TGM1, THOC5, THPO, THRB, TIAM2, TIMP3, TLCD4, TM7SF3, TM9SF2, TM9SF3, TMED5, TMEM106A, TMEM106B, TMEM108, TMEM131, TMEM132B, TMEM135, TMEM144, TMEM169, TMEM170A, TMEM174,
TMEM176B, TMEM178B, TMEM183A, TMEM203, TMEM220, TMEM229A, TMEM252, TMEM267, TMEM33, TMEM38B, TNFRSF21, TNS1, TOM1L2, TOMM70, TOR1AIP1, TOR1AIP2, TOX4, TPK1, TPMT, TPP1, TPRKB, TRAF6, TRAK2, TRAPPC11, TRAPPC12,
TREH, TRIB2, TRIM25, TRIM32, TRIM7, TRIP12, TRPC1, TSPAN7, TTBK2, TTC17, TTC38, TTC39C, TTC7B, TTI1, TULP3, UACA, UBE2D3, UBE2G1, UBE2Q2, UBE4B, UBL3, UBQLN2, UBR2, UBR3, UGCG,
UGP2, UGT3A1, UGT8, UHMK1, ULK1, UNC5C, UPB1, URI1, UROC1, USF3, USP10, USP22, USP24, USP6NL, UTP20, UTP4, VDR, VNN1, VPS11, VPS13B, VPS4B, VSIG10L, VTI1A, VWA3B, VWA8,
VWCE, WASL, WBP11, WBP1L, WBP2, WDFY1, WDR11, WDR19, WDR31, WDR45, WDR7, WDR91, WIPI1, WIPI2, WWC2, XPO7, XPOT, XPR1, XRN2, XYLB, YAF2, YES1, YPEL2, YWHAE, YWHAZ,
YY1, ZBTB2, ZBTB21, ZC3H12C, ZC3H6, ZDHHC6, ZFAND5, ZFP36L1, ZG16, ZKSCAN1, ZMPSTE24, ZMYND12, ZNF24, ZNF277, ZNF496, ZNF706, ZNF827, ZNG1A, ZNRF2, ZPLD1, ZSWIM5, ZWINT

Decreased expression (843):
ABI3, ABI3BP, ACAP1, ACKR1, ACRBP, ACTB, ACTN2, ADAMTS16, ADCY6, ADGRB2, ADGRG3, ADH4, AEBP1, AGAP2, AGPAT4, AGXT, AHNAK2, AHSA1, AIF1, AIF1L, AK1, ALDH1A2, ALOX5AP, ANAPC15, ANKH,
ANKRD1, ANKRD13D, ANKRD24, ANKS3, ANO8, ANXA1, ANXA2, ANXA5, ANXA6, AP1S3, APOBR, APOE, ARFRP1, ARHGAP25, ARHGAP36, ARHGAP4, ARHGAP45, ARHGAP9, ARHGEF25, ARL11, ARL5C, ARL6IP5, ARMC6, ARPC1B, ARRB2,
ARRDC4, ATAD2, ATCAY, ATG9B, ATP10A, ATP1A3, ATP6V1B1, ATP6V1G2, ATP6V1G3, ATP8B2, ATPSCKMT, ATRIP, AUNIP, AVIL, AXIN2, B4GALNT4, B9D1, BAIAP2, BANP, BASP1, BATF, BATF3, BEST2, BMP1, BMS1,
BNIP2, BRD9, BRF1, BSND, BZW2, C1orf159, C1orf216, C1QA, C1QB, C1QC, C1QTNF5, C1QTNF6, CABP1, CACNB1, CACYBP, CALB1, CALHM5, CALM1, CALM2, CALU, CAMLG, CAPN15, CAPNS2, CAPZB, CARD9,
CARMIL2, CARS2, CASQ1, CAVIN3, CBFB, CCDC102A, CCDC134, CCDC136, CCDC137, CCDC160, CCDC27, CCDC69, CCDC80, CCL19, CCL22, CCR6, CCR8, CCT3, CCT8L2, CD164L2, CD1D, CD22, CD24, CD300A, CD300LB,
CD3E, CD3G, CD52, CD68, CD82, CD84, CDCA7, CDH11, CDK4, CFL1, CFP, CHEK1, CHTOP, CIMAP3, CKMT1B, CLASRP, CMTM7, CNN2, CNTN3, COL15A1, COL16A1, COLEC12, CORO1B, CPSF4L, CPT1C,
CPXM1, CRELD2, CRIP1, CRLF1, CRYGS, CSF2RB, CTNND2, CTSK, CXCL17, CXXC1, CYBC1, CYTH4, CZIB, DAPP1, DAZAP1, DBNDD2, DBP, DCDC2B, DCHS2, DCLK1, DCP2, DCTD, DDX23, DDX31, DDX39A,
DDX55, DEF6, DENND1C, DHRS9, DHX16, DIMT1, DIPK1B, DLG4, DMPK, DNAJA1, DNAJB1, DNAJC11, DNASE1L2, DND1, DNMT3A, DOK2, DOK3, DONSON, DPEP2, DPH3, DRP2, DTX3, DTYMK, DUT, DYNLL1,
EBNA1BP2, ECSCR, EDARADD, EDN2, EEF1E1, EFNB3, EGFL8, EHBP1L1, EIF3J, ELK3, EMD, EMG1, EMID1, EMP3, ENOPH1, ENOX1, EPDR1, EPHX1, ERH, ERLN, ETV4, EVL, EXOSC1, EXOSC10, F7,
FAM111A, FAM114A1, FAM131B, FAM234B, FAM3C, FAM43A, FAM50A, FBL, FBLN7, FBXO17, FCER1G, FCGR1A, FCHO1, FCRL2, FDFT1, FDPS, FERMT3, FES, FGD3, FGF11, FGF12, FGR, FHIP2B, FKBP7, FLYWCH2,
FNDC5, FOXJ1, FOXL1, FOXP3, FRMPD2, FSTL3, FUBP1, FUT4, FXYD1, FXYD5, FYN, G3BP1, GABRR2, GBX2, GDAP1, GFRA4, GGTA1, GJB3, GJB4, GJB5, GLA, GLB1L3, GLI4, GLIPR1, GMFG,
GMPR2, GNB1L, GNG10, GNG11, GNGT2, GOLT1B, GON7, GPATCH11, GPC2, GPER1, GPN1, GPNMB, GPR108, GPR132, GPR162, GPR174, GPR27, GPX8, GRAMD1A, GRHL2, GTF2H3, GTPBP2, GUCA2A, GXYLT2, HAPLN3,
HAUS8, HCLS1, HCST, HDAC1, HDAC7, HEXA, HHATL, HHIPL1, HIGD1A, HK3, HMGB2, HMGCLL1, HMGN1, HNRNPA1, HNRNPM, HNRNPR, HOXB3, HOXB4, HOXB6, HOXB9, HOXC6, HOXD10, HOXD4, HR, HSD3B7,
HSF1, HSF4, HSPA14, HSPA5, HSPH1, HVCN1, HYOU1, IFI30, IFT20, IGLON5, IGSF8, IKBIP, IL10RA, IL18R1, IL23A, IL27RA, IL2RA, IL2RG, ILF2, IMPA2, INF2, INHA, INIP, INSL3, INTS3,
IRF3, IRGC, ISLR, ISYNA1, ITGA10, ITGAX, ITGB2, ITPA, JAG1, JAK3, JMJD6, KCND1, KCNE1, KCNJ10, KCNN4, KCNS3, KCTD1, KIAA1755, KIF1A, KIN, KIRREL3, KLC1, KLHDC8B, KLHL23, KLK15,
KMT5C, KRI1, KRT1, KRT7, KRT8, LAG3, LAMC1, LAMC2, LAPTM5, LARP6, LARP7, LBH, LCN2, LDAH, LECT2, LENEP, LEPROT, LFNG, LGALS3, LHFPL1, LHPP, LIME1, LLPH, LMO2, LOC107985101,
LOXL3, LRRC25, LRRC45, LRRC49, LRRC72, LRRC75B, LRRD1, LRRFIP1, LRRK1, LRRTM2, LSM3, LSM6, LSM8, LSP1, LST1, LTB, LTBP3, MAG, MAGEH1, MANF, MARCKS, MARCKSL1, MATK, MC1R, MCM2,
MCM3, MCM4, MCM5, MCUB, MDK, MEAF6, MEGF6, MEIS3, MESD, METRNL, METTL14, METTL16, METTL23, MFRP, MGP, MICAL1, MINAR2, MMAA, MMP12, MMP2, MMP23B, MNS1, MORF4L2, MOXD1, MRPL19,
MS4A7, MSANTD1, MSMO1, MTERF2, MYL12B, MYL6, MYO1F, MYO1G, NAB2, NANS, NAP1L4, NARF, NAT10, NAT14, NCAM1, NCBP1, NCBP2, NCF1, NCF2, NDE1, NDUFAF5, NFAM1, NFYA, NHLRC4, NIBAN3,
NIFK, NKX3-1, NOP2, NPM3, NRROS, NSUN5, NSUN7, NT5C3B, NUMBL, NUPR1, OBSL1, OCIAD2, ODAD1, OLFML3, OLIG1, ORAI2, OSGEP, OSTN, OTULINL, P2RX5, P2RY6, P3H3, P4HA1, PABPN1, PALD1,
PANX1, PAQR4, PCDH19, PCLAF, PCNA, PDE1B, PDIA4, PDIA6, PDLIM4, PDPN, PDRG1, PDZD4, PEA15, PFKP, PGAM2, PHKG1, PHOX2A, PICK1, PID1, PIK3R5, PILRA, PITX1, PJA1, PKDCC, PKM,
PKN3, PLA2G15, PLA2G4B, PLAC9, PLCG2, PLD4, PLEKHA4, PLEKHN1, PLEKHS1, PLOD3, PLPPR2, PLPPR3, PLTP, PLXNC1, PMVK, PNMA1, PODNL1, PODXL2, POGLUT3, POLD2, POLE4, POLR2D, POU2F2, PPIB, PPIE,
PPOX, PPP1R12C, PPP1R18, PRKAR1B, PRPF3, PRSS53, PSD, PSD4, PSMG3, PSTPIP1, PTAFR, PTCH2, PTGER2, PTGES, PTMA, PTN, PTPN18, PTPN6, PTPRN, PTPRS, PUS7L, PYGO1, QRSL1, QTRT1, RAB27A,
RAC2, RAD9A, RALA, RANBP1, RANGRF, RARG, RASGRP4, RASL11B, RBM10, RBM12, RBM12B, RBM28, RBM4, RBP1, RCN3, RECQL4, RELT, REXO4, RFC2, RFC4, RGL2, RGS10, RGS16, RGS19, RHBDL1,
RHBG, RHOH, RNF149, RNF166, RORB, RP1, RPL10A, RPL12, RPL13, RPL13A, RPL15, RPL27, RPL27A, RPL28, RPL31, RPL36A, RPLP0, RPS13, RPS16, RPS19, RPS23, RPS28, RPS6, RRAD, RRP15,
RRP8, RRP9, RUVBL2, RYR1, S100A1, S100A13, S100A16, S100A6, S100G, SAFB2, SAMD14, SART3, SCARF1, SCART1, SDF2L1, SEC22B, SEC61B, SEC61G, SELENON, SELPLG, SERBP1, SERPINA6, SERPINE2, SERPING1, SERPINH1,
SET, SH2B2, SH3BGRL3, SH3BP1, SH3GL1, SH3KBP1, SHANK1, SHC2, SHLD1, SIN3B, SIPA1, SIRAL1, SIRT6, SIX5, SKAP1, SLAMF1, SLC16A5, SLC1A5, SLC27A3, SLC29A1, SLC2A6, SLC35D3, SLC36A2, SLC38A1, SLC39A13,
SLC7A2, SLC8A2, SLC9A9, SMARCD3, SMC2, SMCO4, SNAPC5, SNRNP40, SNRNP70, SNRPD2, SNRPF, SNX11, SNX20, SNX32, SOX11, SOX17, SOX8, SPATA4, SPEF1, SPEM3, SPI1, SPNS2, SPNS3, SRARP, SRRT,
SRSF3, SSC5D, SSR1, ST3GAL4, ST6GAL1, ST6GALNAC4, ST6GALNAC6, STAC2, STAC3, STING1, STIP1, STMN2, STN1, STOML1, STRAP, STX1A, STX4, STX5, SUB1, SULT4A1, SUV39H2, SV2A, SVBP, SYK, SYNGAP1,
SYT2, SYVN1, TARS2, TBC1D10A, TBKBP1, TBL2, TBX6, TCEAL9, TCF21, TCF7, TCHP, TCIRG1, TEAD2, TELO2, TEN1, TESC, TFAP2E, TFDP1, TFEB, TGFBI, THBS3, THG1L, THOC6, THY1, TIGIT,
TIMELESS, TIMMDC1, TIMP1, TINAGL1, TIPE2, TLE2, TLE6, TMEM132A, TMEM151A, TMEM167A, TMEM254, TMEM35A, TMEM50B, TMEM61, TMSB4X, TNC, TNFAIP2, TNFRSF14, TNFRSF18, TNFRSF25, TNFSF13B, TNFSF14, TOMM22, TOR1B, TPCN2,
TPPP3, TPST1, TRA2A, TRAF2, TRAPPC14, TREM2, TRIM15, TRIR, TRMT2A, TRMT61A, TSN, TSPAN17, TSPAN32, TSPAN8, TSPYL2, TSR1, TTLL3, TWF2, TXNL4A, TYMS, TYROBP, U2AF1, U2AF2, UBA5, UBAC1,
UBE2F, UBFD1, UCK2, UGGT1, UHRF1, UMPS, UNC13A, UNC13D, UQCC2, USF2, USP19, USP35, UST, VAMP2, VASH2, VAV3, VIM, VMA22, VOPP1, VSIG10, VSIR, VSTM2L, WDR49, WDR90, WDR97,
WFDC1, WRAP73, XTBD1, YBX2, YWHAQ, YY2, ZBTB17, ZBTB48, ZC3H7A, ZC3H8, ZCCHC24, ZDHHC15, ZFP90, ZGPAT, ZNF219, ZNF25, ZNF582, ZNF692
